Organism: Mus musculus
Source: Enrichr library RNAseq Automatic GEO Signatures Mouse
Set type: genes differentially expressed between conditions of a GEO RNA-seq study

Up-regulated or higher (250):
Bambi-ps1, Stx16, Nprl2, Lrrc3b, Ager, Uros, C1qb, Zfp39, Fibp, Dand5, Parp16, Kdm5d, Cnga1, Mdp1, Pym1, Pdlim4, Mitd1, Gabrr2, Enpp5, Slc2a4rg-ps, Acyp1, Cln3, Pik3ip1, Osbpl7, Cd200r3,
Slc50a1, Zfp658, Pnma8c, Tcaim, Zfp287, Cacnb1, Rdh5, Ears2, AI837181, Tspan9, Slc36a1, Dse, Cpa3, Lrrc75b, Zfp260, Tmem268, Itga10, H2-K2, Adam6b, Gprc5b, Cd7, Rtn4rl1, Dcdc2b, Rftn2, Gm15821,
Acss1, Zbtb24, Ace, Pglyrp2, B3galt4, Apeh, Fcgrt, Emc9, Il27ra, U2af1l4, Anks3, Hexa, Alkbh4, C1qc, Cdc42se1, Fbxo9, GM42688, Dennd4b, Igflr1, Nudt16, Cyp4f13, Ifitm10, Tsc22d3, Tbxa2r, Zfp879,
Ap5b1, Kcnh3, Zfp12, Ggt5, Relt, Wdr97, Aldh6a1, Idua, Sap25, Asb13, Gm18752, Zfp712, Leprotl1, Icam2, Gm7420, Spns1, Slc16a5, Plekhn1, Ccdc142, Ap1g2, Nme3, Pgap6, Oxr1, Arhgef4, Ccdc126,
Ifit1bl1, Degs2, Ms4a2, Lyz2, Llgl2, Hck, F2rl1, Rab6b, AI467606, B4galt7, Itgad, Dnajc14, Cant1, Fam120b, Usp18, Adck2, Sirpa, H4c14, Teddm3, Gm10548, Slc27a5, Fbxo24, Sema4b, Ttf1, Parp11,
Rinl, Pcnx2, Fyco1, Zfp683, Selenoo, Zfp799, Zfp1002, Jmjd8, Tbc1d9, Grm6, Gm11346, Idnk, Uckl1, Gli1, Tbx6, Zfp14, Zfp182, Zfp169, Kcnj16, Cyp2d22, Nacc2, Gucd1, Borcs8, Inpp5e, Cacna2d4,
Dtx1, Cog1, Adgre4, Dvl2, Mcoln1, Slc25a45, Pi4kb, Nr1h3, C1qa, Rmnd1, Fcna, Otulinl, Tmie, Zgpat, Rhbdl1, Sirt7, Paqr7, Chrm3, Art4, Hmg20a, H2bc21, Wscd2, Thap3, Zscan2, Ampd3,
Zfp974, Zfp677, Slc41a3, Rrm2b, Mgst2, Gm20605, Hdhd5, Pbx2, Rflnb, Smt3h2-ps4, Card9, Slc26a11, Trbv1, Slc35a5, Trbv2, BC147527, Lgals4, Zfp607a, Zfp85, Naa60, G430095P16Rik, Fam186b, Zmat1, Pex6, Oas1c,
2810021J22Rik, Ampd1, Hsdl1, Irak4, Crebl2, H2-T24, Csf1r, Srms, Rgl2, Glyctk, Art2b, Dguok, Nfam1, Xylt2, Tpra1, Armc7, Mus81, Shpk, Pigv, BC025920, Klhl17, Zscan10, Phldb3, Rnf32, Arap3,
Tceanc2, Zfp579, 4930453N24Rik, Rab37, Ifit2, Trbv20, Tlr13, Prkcz2, Zfp7, Ifit1bl2, Zc3h6, Acrbp, Fam98c, Taok2, Fsd2, Mlycd, Kctd2, Zfp78, Banp, Trbv13-2, Gm4956, Klhdc1, Zfp952, Ephb6, Tlr12

Down-regulated or lower (250):
Gm5513, Mrps30, Polr2d, Dusp9, Bpnt2, Hsp90aa1, Ppp1r2, Hspa14, Txnl1, Emd, Eif4a3, Rnps1, Tdg, Csnk2a1-ps3, Fam222b, Uqcrfs1, Nkrf, Nasp, P4hb, Ak6, Otub1, Arpc1a, Hbegf, Nampt, Pop4,
Dbr1, Taf11, Taf9, Hnrnpa1, Mex3c, Lrrc73, Ppp2cb, Calu, BC085271, Pmaip1, Rsl1d1, Hdhd3, Carhsp1, Uba6, Tmem183a, Hspa13, Tuba1c, Zwint, Nopchap1, Srsf10, Srsf3, Bud31, Eif3j2, Tex30, Marcksl1,
Hspa9, Gm12346, Tcp1, Aebp2, Phf5a, Gm44126, Rbm14, Tra2b, Znhit3, Ptbp1, Gnl3, Grpel1, Nup54, Mmgt1, Med7, Rlim, Plrg1, Katnbl1, Alyref, Vps18, Ythdf2, Ube2k, Otud6b, Tekt2, D030056L22Rik,
Plagl2, Ninj1, Ilf2, Fus, Tfrc, Fbxo45, Unc5b, Nup50, Ptrhd1, Icos, Nop58, Odc1, Hmgb3, Arl8b, Mrpl54, Hmgcr, Rnf7, Trappc4, Noc4l, Snrpd1, Ube2n-ps1, GM43796, Mfap3, Bhlhe40, Wbp11,
Cdkn1a, Lonrf3, Thoc3, Cltc, Got1, Usp27x, Fbxw7, Sec61a1, Brix1, Pi4k2b, Gm10167, Stx3, Sumo1, Gm14016, Zfp747l1, Prelid3b, Eif5a, Exosc3, Gm7972, Cops2, Prr5, Dusp4, Eif2a, Trmt10a, Rpf1,
Rraga, Gm10420, Tnfrsf10b, 1110065P20Rik, Ccdc25, Zfta, U2af1, Magoh, Psmb4, Hnrnpab, Mrfap1, GM9864, Sowahc, Psmd8, Szrd1, Ddx19a, Suv39h2, Snx5, Leo1, Zkscan1, Irf4, Slc35b2, Pom121, Gm5616, Apcdd1,
Eif4a1, Med11, Polr1d, Rab1a, Chrm4, Azin1, Nfkb2, Zc3hc1, Chml, Gm7278, Ddx52, Srpra, P2ry2, Slc16a1, Xbp1, Gm15725, Ghitm, Utp14b, Sod1, Hmgn1, Haus2, Rasgef1b, Hnrnpk, Aggf1, Bex1,
Impdh2, Tfe3, Mob1b, Rbm8a, Sub1, Ubxn8, Sbds, Lrrc58, Pcna, Srsf3-ps, Dld, Lif, Eloa, Mapk6, Rpusd2, Cyp51, Rbm3, Sar1a, Mapkapk2, Klf9, Tmem170b, Josd1, Cyb5r3, Rbmxl1, Lrrc41,
Atp5mk, Pmpcb, Ubap2, Emc3, Dhx9, Strap, Ube2n, Coa7, Psmc6, Tmed2, Gtf2f1, Ptma, Eloc, Rhbdf1, Elovl4, Cish, Kpna3, Pbdc1, Ube2a, Tlcd1, Tmem115, Tmem41b, Slc31a1, Amd1, Gm14749,
Lrrc59, Toe1, Insig1, Mpc1, Gm12917, Sap30, Npat, Cul2, Snu13, Gprc5a, Smim10l2a, Ube2s, Eif1a, Snrpc, Golt1b, Smarca5, Zfr, Prpf38a, Ykt6, Vbp1, Etf1, Sesn2, Ssr1, 1810055G02Rik, Srrm1

Set: Comparative Human Th17 Priming GSE52260 1
Study: GSE52260
